Organism: Homo sapiens
Source: Enrichr library LINCS L1000 Chem Pert
Set type: genes differentially expressed after treatment with a drug or compound
Resource: https://clue.io/

Up-regulated or higher (92):
NPAS1, ASB4, EDEM3, CRCP, CYP2A6, CTBP1, CCL25, GAPDH, DLEU2, HSD17B11, ETV2, KLHL21, HLTF, PHGDH, CALM3, DICER1, FOXC2, NREP, PTK2B, CCDC59, HNRNPH2, ATP11A, AP2S1, CYP2R1, IGHM,
ARID1A, DCTN5, AMT, PSIP1, NPM1, PRCP, ZNF586, TAF4, P4HTM, GRID2, PKP3, ALDOB, SPACA9, HEBP1, HFE, APOOL, CCDC25, MPC2, AKAP8L, FAM53C, SF1, INSL4, C11orf71, TLL2, CACNA1B,
CDHR1, LILRB3, NPAS2, EML3, ASGR2, LOXL3, IGFBP1, C11ORF48, ERG, VWA7, COX16, CEP135, BSPRY, MPIG6B, HSP90B1, ADH5, PWP1, ARHGEF3, CD84, BRCA2, BAP1, SMC1A, ATXN10, ADCYAP1, HADHA,
UBE2C, UBQLN2, HLF, HSPH1, COBL, MAP3K7, DMD, ANKRD17, SLC35A1, CDC40, ARID4A, CRKL, ERLIN1, ARHGEF6, LYRM1, RAD51C, INTS9

Down-regulated or lower (149):
- ACTB (actin beta)
- ADAM5 (ADAM metallopeptidase domain 5 (pseudogene))
- ADK (adenosine kinase)
- AGGF1 (angiogenic factor with G-patch and FHA domains 1)
- AJAP1 (adherens junctions associated protein 1)
- AKT1 (AKT serine/threonine kinase 1)
- ALDOA (aldolase, fructose-bisphosphate A)
- AMACR (alpha-methylacyl-CoA racemase)
- AMD1 (adenosylmethionine decarboxylase 1)
- AMH (anti-Mullerian hormone)
- ANK2 (ankyrin 2)
- ANKHD1 (ankyrin repeat and KH domain containing 1)
- AP2B1 (adaptor related protein complex 2 subunit beta 1)
- AP5Z1 (adaptor related protein complex 5 subunit zeta 1)
- API5 (apoptosis inhibitor 5)
- ARF1 (ARF GTPase 1)
- ARL1 (ARF like GTPase 1)
- ASAP2 (ArfGAP with SH3 domain, ankyrin repeat and PH domain 2)
- ASB1 (ankyrin repeat and SOCS box containing 1)
- ASS1 (argininosuccinate synthase 1)
- ASTN1 (astrotactin 1)
- ATF1 (activating transcription factor 1)
- ATP6V1D (ATPase H+ transporting V1 subunit D)
- ATP7A (ATPase copper transporting alpha)
- AURKA (aurora kinase A)
- BAD (BCL2 associated agonist of cell death)
- BCAR3 (BCAR3 adaptor protein, NSP family member)
- BCL6 (BCL6 transcription repressor)
- BHLHE40 (basic helix-loop-helix family member e40)
- BTN3A1 (butyrophilin subfamily 3 member A1)
- C2CD2 (C2 calcium dependent domain containing 2)
- C2orf68 (chromosome 2 open reading frame 68)
- C6orf120 (chromosome 6 open reading frame 120)
- CA14 (carbonic anhydrase 14)
- CA4 (carbonic anhydrase 4)
- CACNB1 (calcium voltage-gated channel auxiliary subunit beta 1)
- CACNG2 (calcium voltage-gated channel auxiliary subunit gamma 2)
- CAPNS1 (calpain small subunit 1)
- CARD10 (caspase recruitment domain family member 10)
- CARMIL1 (capping protein regulator and myosin 1 linker 1)
- CASP2 (caspase 2)
- CCDC15 (coiled-coil domain containing 15)
- CCP110 (centriolar coiled-coil protein 110)
- CD7 (CD7 molecule)
- CDC16 (cell division cycle 16)
- CDKN2D (cyclin dependent kinase inhibitor 2D)
- CES3 (carboxylesterase 3)
- CHIC2 (cysteine rich hydrophobic domain 2)
- CHN2 (chimerin 2)
- CHRNA2 (cholinergic receptor nicotinic alpha 2 subunit)
- CLEC1B (C-type lectin domain family 1 member B)
- CLIC4 (CLIC family member 4)
- CLN3 (CLN3 lysosomal/endosomal transmembrane protein, battenin)
- CNOT4 (CCR4-NOT transcription complex subunit 4)
- COA1 (cytochrome c oxidase assembly factor 1)
- COPB2 (coat protein complex I subunit beta 2)
- COPE (coat protein complex I subunit epsilon)
- COPS8 (COP9 signalosome subunit 8)
- CPNE6 (copine 6)
- CRB1 (crumbs cell polarity complex component 1)
- CRISP3 (cysteine rich secretory protein 3)
- CSTF1 (cleavage stimulation factor subunit 1)
- CTTN (cortactin)
- CXCL12 (C-X-C motif chemokine ligand 12)
- CYB561D2 (cytochrome b561 family member D2)
- DAXX (death domain associated protein)
- DBN1 (drebrin 1)
- DBP (D-box binding PAR bZIP transcription factor)
- DCK (deoxycytidine kinase)
- DDAH1 (dimethylarginine dimethylaminohydrolase 1)
- DEGS1 (delta 4-desaturase, sphingolipid 1)
- DUSP3 (dual specificity phosphatase 3)
- EED (embryonic ectoderm development)
- EIF3H (eukaryotic translation initiation factor 3 subunit H)
- ELAVL1 (ELAV like RNA binding protein 1)
- EPRS1 (glutamyl-prolyl-tRNA synthetase 1)
- ERBB2 (erb-b2 receptor tyrosine kinase 2)
- EXTL3 (exostosin like glycosyltransferase 3)
- FBN1 (fibrillin 1)
- FBRS (fibrosin)
- FDPS (farnesyl diphosphate synthase)
- FLNB (filamin B)
- FOLH1 (folate hydrolase 1)
- FOLR1 (folate receptor alpha)
- FXYD6 (FXYD domain containing ion transport regulator 6)
- GABBR1 (gamma-aminobutyric acid type B receptor subunit 1)
- GABRG2 (gamma-aminobutyric acid type A receptor subunit gamma2)
- GFI1B (growth factor independent 1B transcriptional repressor)
- GFPT2 (glutamine--fructose-6-phosphate transaminase 2)
- GGA1 (golgi associated, gamma adaptin ear containing, ARF binding protein 1)
- GGA3 (golgi associated, gamma adaptin ear containing, ARF binding protein 3)
- GH1 (growth hormone 1)
- GLI2 (GLI family zinc finger 2)
- GMIP (GEM interacting protein)
- GNPDA1 (glucosamine-6-phosphate deaminase 1)
- GPR161 (G protein-coupled receptor 161)
- GPR37L1 (G protein-coupled receptor 37 like 1)
- GRK3 (G protein-coupled receptor kinase 3)
- GTF2A1 (general transcription factor IIA subunit 1)
- GZMK (granzyme K)
- HDAC6 (histone deacetylase 6)
- HLA-DMA (major histocompatibility complex, class II, DM alpha)
- HNRNPC (heterogeneous nuclear ribonucleoprotein C)
- HNRNPH3 (heterogeneous nuclear ribonucleoprotein H3)
- HUS1 (HUS1 checkpoint clamp component)
- IARS2 (isoleucyl-tRNA synthetase 2, mitochondrial)
- IDH3A (isocitrate dehydrogenase (NAD(+)) 3 catalytic subunit alpha)
- IDH3G (isocitrate dehydrogenase (NAD(+)) 3 non-catalytic subunit gamma)
- IKBKB (inhibitor of nuclear factor kappa B kinase subunit beta)
- IKBKE (inhibitor of nuclear factor kappa B kinase subunit epsilon)
- JADE2 (jade family PHD finger 2)
- KANSL1L (KAT8 regulatory NSL complex subunit 1 like)
- KDSR (3-ketodihydrosphingosine reductase)
- KIFBP (kinesin family binding protein)
- KYAT3 (kynurenine aminotransferase 3)
- LAGE3 (L antigen family member 3)
- LINC01565 (long independently transcribed non-coding RNA 1565)
- LSR (lipolysis stimulated lipoprotein receptor)
- MTCL1 (microtubule crosslinking factor 1)
- MTERF3 (mitochondrial transcription termination factor 3)
- MYL9 (myosin light chain 9)
- NRAS (NRAS proto-oncogene, GTPase)
- NRIP3 (nuclear receptor interacting protein 3)
- NUP133 (nucleoporin 133)
- OXCT1 (3-oxoacid CoA-transferase 1)
- P2RY14 (purinergic receptor P2Y14)
- PRKACA (protein kinase cAMP-activated catalytic subunit alpha)
- PRKACB (protein kinase cAMP-activated catalytic subunit beta)
- PSME2 (proteasome activator subunit 2)
- PSMG1 (proteasome assembly chaperone 1)
- RETREG2 (reticulophagy regulator family member 2)
- SACK1E (scaffolding CK1 anchoring protein E)
- SLF2 (SMC5/6 complex localization factor 2)
- SPAG7 (sperm associated antigen 7)
- STAT5B (signal transducer and activator of transcription 5B)
- STX4 (syntaxin 4)
- TIMM17B (translocase of inner mitochondrial membrane 17B)
- TMCO1 (transmembrane and coiled-coil domains 1)
- TMEM242 (transmembrane protein 242)
- TNFRSF21 (TNF receptor superfamily member 21)
- TPD52L2 (TPD52 like 2)
- TRAPPC6A (trafficking protein particle complex subunit 6A)
- TRIB1 (tribbles pseudokinase 1)
- TRIM2 (tripartite motif containing 2)
- TSPAN4 (tetraspanin 4)
- UBE3C (ubiquitin protein ligase E3C)
- ZC2HC1C (zinc finger C2HC-type containing 1C)
- ZMYM2 (zinc finger MYM-type containing 2)
- ZSCAN2 (zinc finger and SCAN domain containing 2)

Gene list: CPC020 PC3 24H-BRD-K50234570-10.0
